Gene set: CPC015 MCF7 6H-albendazole-10.0
Species: Homo sapiens
Database: Enrichr library LINCS L1000 Chem Pert
Set type: genes differentially expressed after treatment with a drug or compound
Resource: https://clue.io/

Up-regulated or higher (23):
IL16, COL4A3, TAF4, CCND2, NR0B1, ZNF83, TM4SF1, MARS1, TRPM3, FGF14, DBI, ZNF862, NCK2, LSM14A, CPSF7, IGFALS, IL27RA, SPATA6, NR0B2, TPI1, BRD3OS, ZNF821, ADRA1A

Down-regulated or lower (3):
- HADHA (hydroxyacyl-CoA dehydrogenase trifunctional multienzyme complex subunit alpha)
- AZGP1 (alpha-2-glycoprotein 1, zinc-binding)
- DDX27 (DEAD-box helicase 27)
